Set: LJP006 BT20 24H-alvocidib-10
Species: Homo sapiens
Database: Enrichr library LINCS L1000 Chem Pert
Set type: genes differentially expressed after treatment with a drug or compound
Resource: https://clue.io/

Up-regulated or higher (78):
- AAMDC (adipogenesis associated Mth938 domain containing)
- AGT (angiotensinogen)
- ALB (albumin)
- ALOX5AP (arachidonate 5-lipoxygenase activating protein)
- ANKRD36B (ankyrin repeat domain 36B)
- ASNS (asparagine synthetase (glutamine-hydrolyzing))
- ASPN (asporin)
- BEX3 (brain expressed X-linked 3)
- BLNK (B cell linker)
- BSG (basigin (Ok blood group))
- CALD1 (caldesmon 1)
- CCL20 (C-C motif chemokine ligand 20)
- CD320 (CD320 molecule)
- CFB (complement factor B)
- CKAP4 (cytoskeleton associated protein 4)
- CLNS1A (chloride nucleotide-sensitive channel 1A)
- COL11A1 (collagen type XI alpha 1 chain)
- COL1A2 (collagen type I alpha 2 chain)
- COL5A2 (collagen type V alpha 2 chain)
- COL6A1 (collagen type VI alpha 1 chain)
- CPD (carboxypeptidase D)
- CPE (carboxypeptidase E)
- CRTAP (cartilage associated protein)
- CXCL8 (C-X-C motif chemokine ligand 8)
- CYP51A1 (cytochrome P450 family 51 subfamily A member 1)
- DEFB1 (defensin beta 1)
- ECM1 (extracellular matrix protein 1)
- ESR1 (estrogen receptor 1)
- FAM162A (family with sequence similarity 162 member A)
- FAM3C (FAM3 metabolism regulating signaling molecule C)
- FOLR1 (folate receptor alpha)
- GLUL (glutamate-ammonia ligase)
- GOLGA8A (golgin A8 family member A)
- GOLGA8B (golgin A8 family member B)
- GOLGA8H (golgin A8 family member H)
- GPM6A (glycoprotein M6A)
- GPNMB (glycoprotein nmb)
- GUSBP3 (GUSB pseudogene 3)
- HP (haptoglobin)
- IGFBP3 (insulin like growth factor binding protein 3)
- ITGA4 (integrin subunit alpha 4)
- ITM2A (integral membrane protein 2A)
- LRRC17 (leucine rich repeat containing 17)
- MATN2 (matrilin 2)
- MBP (myelin basic protein)
- MEF2C (myocyte enhancer factor 2C)
- MLLT11 (MLLT11 transcription factor 7 cofactor)
- MOXD1 (monooxygenase DBH like 1)
- MXRA5 (matrix remodeling associated 5)
- MXRA7 (matrix remodeling associated 7)
- NEFL (neurofilament light chain)
- NELL2 (neural EGFL like 2)
- NREP (neuronal regeneration related protein)
- PAK1 (p21 (RAC1) activated kinase 1)
- PGGHG (protein-glucosylgalactosylhydroxylysine glucosidase)
- PLOD2 (procollagen-lysine,2-oxoglutarate 5-dioxygenase 2)
- PTN (pleiotrophin)
- RBP4 (retinol binding protein 4)
- RETREG1 (reticulophagy regulator 1)
- RRAGD (Ras related GTP binding D)
- SAMSN1 (SAM domain, SH3 domain and nuclear localization signals 1)
- SCARB2 (scavenger receptor class B member 2)
- SCD (stearoyl-CoA desaturase)
- SCG5 (secretogranin V)
- SDC2 (syndecan 2)
- SELENOP (selenoprotein P)
- SERPINA5 (serpin family A member 5)
- SERPINF1 (serpin family F member 1)
- SRPRA (SRP receptor subunit alpha)
- STC1 (stanniocalcin 1)
- STXBP6 (syntaxin binding protein 6)
- THY1 (Thy-1 cell surface antigen)
- TM7SF2 (transmembrane 7 superfamily member 2)
- TMEM259 (transmembrane protein 259)
- TPP1 (tripeptidyl peptidase 1)
- TUSC3 (tumor suppressor candidate 3)
- TYROBP (transmembrane immune signaling adaptor TYROBP)
- VEGFA (vascular endothelial growth factor A)

Down-regulated or lower (94):
ABL1, AKR1B10, APOBEC3B, AQP3, ARID4B, ARL6IP1, ASPM, ATMIN, AURKA, BLCAP, CBR3, CCNA2, CCNB2, CDC20, CDC25B, CDCA8, CDH3, CENPA, CENPF, CLTA, CSNK1D, CYP1B1, DLGAP5, DNAJB1, ELF5,
FGFR2, FHL2, FOXO3, FZD7, GPRC5A, GPSM2, GPX2, HMOX1, HSPA1A, HSPA6, HSPA8, HSPH1, IRS2, IST1, JUP, KAZN, KHDC4, KIF14, KLF4, KLF5, KLK5, KLK6, KRT14, KRT15, KRT17,
KRT23, KRT7, LBR, MAFF, MBNL2, MELK, MKI67, MMP7, NDC80, NEK2, NET1, NFIB, NQO1, PLK1, PLPP3, PROM1, PSMB8, PUM1, RAE1, RARRES1, RNPS1, RRAS2, S100A7, SCAND1, SERPINB5,
SLC38A2, SOX9, TAB2, TFAP2C, TOP2A, TPX2, TRIM29, TUBB3, TUBB4B, TXLNA, U2AF1, UBE2C, USP22, VAPB, VGLL1, WDR82, WEE1, YWHAB, ZBTB5
